Topotecan (hydrochloride)_SW 900
Homo sapiens, Harmonizome dataset Tahoe Therapeutics Tahoe 100M Perturbation Atlas

Topotecan (hydrochloride) perturbation in SW 900 cell line (Tahoe Therapeutics)

Set type: drug perturbation
Association: gene-drug perturbation associations by differential expression of gene following drug perturbation
Measurement: gene expression by RNA-seq

Increased expression (100):
- NPM1 (nucleophosmin 1)
- HNRNPH1 (heterogeneous nuclear ribonucleoprotein H1)
- NAMPT (nicotinamide phosphoribosyltransferase)
- TPR (translocated promoter region, nuclear basket protein)
- MYH9 (myosin heavy chain 9)
- SMAD3 (SMAD family member 3)
- OGA (O-GlcNAcase)
- HIF1A (hypoxia inducible factor 1 subunit alpha)
- PRRC2C (proline rich coiled-coil 2C)
- SPTBN1 (spectrin beta, non-erythrocytic 1)
- CALR (calreticulin)
- SUPT5H (SPT5 homolog, DSIF elongation factor subunit)
- APP (amyloid beta precursor protein)
- ETV6 (ETS variant transcription factor 6)
- HNRNPA2B1 (heterogeneous nuclear ribonucleoprotein A2/B1)
- CSF2 (colony stimulating factor 2)
- HIVEP2 (HIVEP zinc finger 2)
- ETNK1 (ethanolamine kinase 1)
- TRIO (trio Rho guanine nucleotide exchange factor)
- TENT2 (terminal nucleotidyltransferase 2)
- DENND5B (DENN domain containing 5B)
- PELO (pelota mRNA surveillance and ribosome rescue factor)
- HNRNPU (heterogeneous nuclear ribonucleoprotein U)
- SEC23A (SEC23 homolog A, COPII component)
- MKI67 (marker of proliferation Ki-67)
- PPP6R3 (protein phosphatase 6 regulatory subunit 3)
- OSMR (oncostatin M receptor)
- CAB39 (calcium binding protein 39)
- EEF2 (eukaryotic translation elongation factor 2)
- AHR (aryl hydrocarbon receptor)
- PRPF8 (pre-mRNA processing factor 8)
- UBR4 (ubiquitin protein ligase E3 component n-recognin 4)
- PIP5K1A (phosphatidylinositol-4-phosphate 5-kinase type 1 alpha)
- TNIP1 (TNFAIP3 interacting protein 1)
- CTNND1 (catenin delta 1)
- POLR2A (RNA polymerase II subunit A)
- UBR5 (ubiquitin protein ligase E3 component n-recognin 5)
- GIGYF2 (GRB10 interacting GYF protein 2)
- SRRM2 (serine/arginine repetitive matrix 2)
- SMOX (spermine oxidase)
- FLNA (filamin A)
- IRAK3 (interleukin 1 receptor associated kinase 3)
- TMSB4X (thymosin beta 4 X-linked)
- SNRNP200 (small nuclear ribonucleoprotein U5 subunit 200)
- ZC3H11A (zinc finger CCCH-type containing 11A)
- BHLHE40 (basic helix-loop-helix family member e40)
- FTH1 (ferritin heavy chain 1)
- EIF3A (eukaryotic translation initiation factor 3 subunit A)
- TBC1D22A (TBC1 domain family member 22A)
- FBXL5 (F-box and leucine rich repeat protein 5)
- MCTP2 (multiple C2 and transmembrane domain containing 2)
- DOCK5 (dedicator of cytokinesis 5)
- MAP4K4 (mitogen-activated protein kinase kinase kinase kinase 4)
- RBM39 (RNA binding motif protein 39)
- TPM3 (tropomyosin 3)
- SREK1 (splicing regulatory glutamic acid and lysine rich protein 1)
- HSPA8 (heat shock protein family A (Hsp70) member 8)
- PPFIBP1 (PPFIB scaffold protein 1)
- HUWE1 (HECT, UBA and WWE domain containing E3 ubiquitin protein ligase 1)
- SHB (SH2 domain containing adaptor protein B)
- SDC4 (syndecan 4)
- B4GALT5 (beta-1,4-galactosyltransferase 5)
- RBM25 (RNA binding motif protein 25)
- CLTC (clathrin heavy chain)
- DDIT4 (DNA damage inducible transcript 4)
- TNFAIP2 (TNF alpha induced protein 2)
- TIAL1 (TIA1 cytotoxic granule associated RNA binding protein like 1)
- SUCO (SUN domain containing ossification factor)
- VEGFA (vascular endothelial growth factor A)
- MAP3K9 (mitogen-activated protein kinase kinase kinase 9)
- PNN (pinin, desmosome associated protein)
- POLR2B (RNA polymerase II subunit B)
- FAT1 (FAT atypical cadherin 1)
- ARHGEF12 (Rho guanine nucleotide exchange factor 12)
- ZC3H12C (zinc finger CCCH-type containing 12C)
- RUNX2 (RUNX family transcription factor 2)
- PRPF3 (pre-mRNA processing factor 3)
- ZNF841 (zinc finger protein 841)
- KDM3A (lysine demethylase 3A)
- HELZ (helicase with zinc finger)
- LIFR (LIF receptor subunit alpha)
- SFTPA2 (surfactant protein A2)
- ADAR (adenosine deaminase RNA specific)
- EIF4B (eukaryotic translation initiation factor 4B)
- RANBP2 (RAN binding protein 2)
- ZNF160 (zinc finger protein 160)
- COG5 (component of oligomeric golgi complex 5)
- CD109 (CD109 molecule)
- PPP1R15B (protein phosphatase 1 regulatory subunit 15B)
- MAP2K1 (mitogen-activated protein kinase kinase 1)
- COPA (coat protein complex I subunit alpha)
- PTGS2 (prostaglandin-endoperoxide synthase 2)
- PNISR (PNN interacting serine and arginine rich protein)
- ADD3 (adducin 3)
- DHRS3 (dehydrogenase/reductase 3)
- CLINT1 (clathrin interactor 1)
- EYA1 (EYA transcriptional coactivator and phosphatase 1)
- PRELID2 (PRELI domain containing 2)
- AFDN (afadin, adherens junction formation factor)
- NRIP1 (nuclear receptor interacting protein 1)

Decreased expression (100):
- GAPDH (glyceraldehyde-3-phosphate dehydrogenase)
- NRG1 (neuregulin 1)
- FTL (ferritin light chain)
- HSPA5 (heat shock protein family A (Hsp70) member 5)
- TMSB10 (thymosin beta 10)
- HMGA2 (high mobility group AT-hook 2)
- FN1 (fibronectin 1)
- NDRG1 (N-myc downstream regulated 1)
- PHLDA1 (pleckstrin homology like domain family A member 1)
- ERO1A (endoplasmic reticulum oxidoreductase 1 alpha)
- ASPH (aspartate beta-hydroxylase)
- IFI27 (interferon alpha inducible protein 27)
- VIM (vimentin)
- S100A6 (S100 calcium binding protein A6)
- LOC102724023 (glutamine amidotransferase class 1 domain containing 3B)
- HSP90B1 (heat shock protein 90 beta family member 1)
- VCL (vinculin)
- HILPDA (hypoxia inducible lipid droplet associated)
- ZFP36L1 (ZFP36 like 1 zinc finger CCCH-type)
- PLIN2 (perilipin 2)
- EGR1 (early growth response 1)
- HMGA1 (high mobility group AT-hook 1)
- S100A10 (S100 calcium binding protein A10)
- ATP2B1 (ATPase plasma membrane Ca2+ transporting 1)
- MT2A (metallothionein 2A)
- ZSWIM6 (zinc finger SWIM-type containing 6)
- PTMA (prothymosin alpha)
- ENO1 (enolase 1)
- SYT1 (synaptotagmin 1)
- MAP1B (microtubule associated protein 1B)
- RPL35A (ribosomal protein L35a)
- RBPJ (recombination signal binding protein for immunoglobulin kappa J region)
- FOS (Fos proto-oncogene, AP-1 transcription factor subunit)
- TPT1 (tumor protein, translationally-controlled 1)
- HSP90AA1 (heat shock protein 90 alpha family class A member 1)
- MRPS6 (mitochondrial ribosomal protein S6)
- RPLP1 (ribosomal protein lateral stalk subunit P1)
- NTN4 (netrin 4)
- FOSB (FosB proto-oncogene, AP-1 transcription factor subunit)
- PABPC1 (poly(A) binding protein cytoplasmic 1)
- RABGEF1 (RAB guanine nucleotide exchange factor 1)
- PLCB1 (phospholipase C beta 1)
- IER3 (immediate early response 3)
- LMNA (lamin A/C)
- SCD (stearoyl-CoA desaturase)
- RAI14 (retinoic acid induced 14)
- KCNQ5 (potassium voltage-gated channel subfamily Q member 5)
- DSTN (destrin, actin depolymerizing factor)
- PDIA3 (protein disulfide isomerase family A member 3)
- AKAP12 (A-kinase anchoring protein 12)
- ARIH1 (ariadne RBR E3 ubiquitin protein ligase 1)
- IGFBP3 (insulin like growth factor binding protein 3)
- PDE4D (phosphodiesterase 4D)
- GRB10 (growth factor receptor bound protein 10)
- NRP1 (neuropilin 1)
- FBXO11 (F-box protein 11)
- STC2 (stanniocalcin 2)
- CD55 (CD55 molecule (Cromer blood group))
- LDHA (lactate dehydrogenase A)
- KCNMA1 (potassium calcium-activated channel subfamily M alpha 1)
- MKLN1 (muskelin 1)
- RPL34 (ribosomal protein L34)
- GNB1 (G protein subunit beta 1)
- ACTG1 (actin gamma 1)
- BLZF1 (basic leucine zipper nuclear factor 1)
- CTSD (cathepsin D)
- TBC1D8 (TBC1 domain family member 8)
- ZC3HAV1 (zinc finger CCCH-type containing, antiviral 1)
- CXCL8 (C-X-C motif chemokine ligand 8)
- SQSTM1 (sequestosome 1)
- PALLD (palladin, cytoskeletal associated protein)
- INTS6 (integrator complex subunit 6)
- TAGLN2 (transgelin 2)
- EXT1 (exostosin glycosyltransferase 1)
- CYP1B1 (cytochrome P450 family 1 subfamily B member 1)
- SERPINE2 (serpin family E member 2)
- POTEF (POTE ankyrin domain family member F)
- LOC112694756 (uncharaterized LOC112694756)
- TPI1 (triosephosphate isomerase 1)
- TANC2 (tetratricopeptide repeat, ankyrin repeat and coiled-coil containing 2)
- ASH1L (ASH1 like histone lysine methyltransferase)
- ERRFI1 (ERBB receptor feedback inhibitor 1)
- PFN1 (profilin 1)
- P4HB (prolyl 4-hydroxylase subunit beta)
- UBC (ubiquitin C)
- LY6E (lymphocyte antigen 6 family member E)
- SOX4 (SRY-box transcription factor 4)
- ZBTB20 (zinc finger and BTB domain containing 20)
- RAB7A (RAB7A, member RAS oncogene family)
- SLC2A3 (solute carrier family 2 member 3)
- IFI6 (interferon alpha inducible protein 6)
- MAP1LC3B (microtubule associated protein 1 light chain 3 beta)
- TPM4 (tropomyosin 4)
- TIMP1 (TIMP metallopeptidase inhibitor 1)
- RPL28 (ribosomal protein L28)
- MYADM (myeloid associated differentiation marker)
- RASAL2 (RAS protein activator like 2)
- S100A9 (S100 calcium binding protein A9)
- LIMCH1 (LIM and calponin homology domains 1)
- IMMP2L (inner mitochondrial membrane peptidase subunit 2)
